Set: Bimatoprost_COLO 205
Species: Homo sapiens
Database: Harmonizome dataset Tahoe Therapeutics Tahoe 100M Perturbation Atlas
Description: Bimatoprost perturbation in COLO 205 cell line (Tahoe Therapeutics)
Set type: drug perturbation
Association: gene-drug perturbation associations by differential expression of gene following drug perturbation
Measurement: gene expression by RNA-seq

Increased expression (100):
- LMO7 (LIM domain 7)
- SMAD3 (SMAD family member 3)
- CYP3A5 (cytochrome P450 family 3 subfamily A member 5)
- LRCH1 (leucine rich repeats and calponin homology domain containing 1)
- MYO1E (myosin IE)
- DNAJC15 (DnaJ heat shock protein family (Hsp40) member C15)
- AKAP13 (A-kinase anchoring protein 13)
- SPTBN1 (spectrin beta, non-erythrocytic 1)
- SIPA1L2 (signal induced proliferation associated 1 like 2)
- EFNB2 (ephrin B2)
- MACC1 (MET transcriptional regulator MACC1)
- PDZD8 (PDZ domain containing 8)
- CTNNB1 (catenin beta 1)
- BAIAP2L1 (BAR/IMD domain containing adaptor protein 2 like 1)
- DIP2B (DIP2 acetate--CoA ligase B (putative))
- KYNU (kynureninase)
- HIVEP2 (HIVEP zinc finger 2)
- B4GALT5 (beta-1,4-galactosyltransferase 5)
- ERN1 (endoplasmic reticulum to nucleus signaling 1)
- DUSP10 (dual specificity phosphatase 10)
- DST (dystonin)
- SERPINB1 (serpin family B member 1)
- GAREM1 (GRB2 associated regulator of MAPK1 subtype 1)
- TOX3 (TOX high mobility group box family member 3)
- PRSS22 (serine protease 22)
- DCBLD2 (discoidin, CUB and LCCL domain containing 2)
- CEMIP (cell migration inducing hyaluronidase 1)
- FNIP2 (folliculin interacting protein 2)
- RFFL (ring finger and FYVE like domain containing E3 ubiquitin protein ligase)
- PTPN12 (protein tyrosine phosphatase non-receptor type 12)
- HKDC1 (hexokinase domain containing 1)
- ZSWIM6 (zinc finger SWIM-type containing 6)
- XDH (xanthine dehydrogenase)
- FOS (Fos proto-oncogene, AP-1 transcription factor subunit)
- SLK (STE20 like kinase)
- PADI1 (peptidyl arginine deiminase 1)
- NTN4 (netrin 4)
- MCTP1 (multiple C2 and transmembrane domain containing 1)
- ITGA2 (integrin subunit alpha 2)
- EREG (epiregulin)
- FOSB (FosB proto-oncogene, AP-1 transcription factor subunit)
- YAP1 (Yes1 associated transcriptional regulator)
- CRIM1 (cysteine rich transmembrane BMP regulator 1)
- ANXA1 (annexin A1)
- CXCL8 (C-X-C motif chemokine ligand 8)
- RFX2 (regulatory factor X2)
- GULP1 (GULP PTB domain containing engulfment adaptor 1)
- TMEM65 (transmembrane protein 65)
- SLC2A1 (solute carrier family 2 member 1)
- DIAPH1 (diaphanous related formin 1)
- RND3 (Rho family GTPase 3)
- ERRFI1 (ERBB receptor feedback inhibitor 1)
- SHB (SH2 domain containing adaptor protein B)
- PRAG1 (PEAK1 related, kinase-activating pseudokinase 1)
- PITPNC1 (phosphatidylinositol transfer protein cytoplasmic 1)
- FHL2 (four and a half LIM domains 2)
- MGAT5 (alpha-1,6-mannosylglycoprotein 6-beta-N-acetylglucosaminyltransferase)
- PPARG (peroxisome proliferator activated receptor gamma)
- PPP1R15A (protein phosphatase 1 regulatory subunit 15A)
- RAPGEF2 (Rap guanine nucleotide exchange factor 2)
- GPCPD1 (glycerophosphocholine phosphodiesterase 1)
- MAP4K4 (mitogen-activated protein kinase kinase kinase kinase 4)
- UBAP1 (ubiquitin associated protein 1)
- EIF4G1 (eukaryotic translation initiation factor 4 gamma 1)
- LAMB3 (laminin subunit beta 3)
- MYOF (myoferlin)
- USP9X (ubiquitin specific peptidase 9 X-linked)
- TJP1 (tight junction protein 1)
- ACSL5 (acyl-CoA synthetase long chain family member 5)
- TTC19 (tetratricopeptide repeat domain 19)
- SLTM (SAFB like transcription modulator)
- SEPTIN9 (septin 9)
- YBX3 (Y-box binding protein 3)
- IRAK2 (interleukin 1 receptor associated kinase 2)
- ADORA2B (adenosine A2b receptor)
- MCU (mitochondrial calcium uniporter)
- SIK3 (SIK family kinase 3)
- KPNA4 (karyopherin subunit alpha 4)
- GOLGA4 (golgin A4)
- GK (glycerol kinase)
- TNFRSF21 (TNF receptor superfamily member 21)
- TUG1 (taurine up-regulated 1)
- AFAP1L2 (actin filament associated protein 1 like 2)
- C3orf52 (chromosome 3 open reading frame 52)
- MAN1A1 (mannosidase alpha class 1A member 1)
- LURAP1L (leucine rich adaptor protein 1 like)
- FZR1 (fizzy and cell division cycle 20 related 1)
- PPP4R2 (protein phosphatase 4 regulatory subunit 2)
- FAM120A (family with sequence similarity 120 member A)
- ITGA3 (integrin subunit alpha 3)
- DNTTIP1 (deoxynucleotidyltransferase terminal interacting protein 1)
- PICALM (phosphatidylinositol binding clathrin assembly protein)
- ADM (adrenomedullin)
- ITPRID2 (ITPR interacting domain containing 2)
- NCEH1 (neutral cholesterol ester hydrolase 1)
- CTSA (cathepsin A)
- PPARD (peroxisome proliferator activated receptor delta)
- ARHGAP42 (Rho GTPase activating protein 42)
- SEMA3C (semaphorin 3C)
- ECE1 (endothelin converting enzyme 1)

Decreased expression (100):
- EPSTI1 (epithelial stromal interaction 1)
- STAT1 (signal transducer and activator of transcription 1)
- GAPDH (glyceraldehyde-3-phosphate dehydrogenase)
- TPT1 (tumor protein, translationally-controlled 1)
- UBC (ubiquitin C)
- RNF213 (ring finger protein 213)
- PARP14 (poly(ADP-ribose) polymerase family member 14)
- LYZ (lysozyme)
- ZMYND8 (zinc finger MYND-type containing 8)
- HSPA5 (heat shock protein family A (Hsp70) member 5)
- B2M (beta-2-microglobulin)
- XAF1 (XIAP associated factor 1)
- SP100 (SP100 nuclear body protein)
- PTMA (prothymosin alpha)
- IFI6 (interferon alpha inducible protein 6)
- BTBD9 (BTB domain containing 9)
- MX1 (MX dynamin like GTPase 1)
- HLA-B (major histocompatibility complex, class I, B)
- PKM (pyruvate kinase M1/2)
- ARHGAP26 (Rho GTPase activating protein 26)
- RIGI (RNA sensor RIG-I)
- GMDS (GDP-mannose 4,6-dehydratase)
- PERP (p53 apoptosis effector related to PMP22)
- RABGAP1L (RAB GTPase activating protein 1 like)
- HSP90B1 (heat shock protein 90 beta family member 1)
- TXNIP (thioredoxin interacting protein)
- C6orf132 (chromosome 6 open reading frame 132)
- MX2 (MX dynamin like GTPase 2)
- IFIT3 (interferon induced protein with tetratricopeptide repeats 3)
- PRKCA (protein kinase C alpha)
- PLA2G2A (phospholipase A2 group IIA)
- EGLN3 (egl-9 family hypoxia inducible factor 3)
- EPCAM (epithelial cell adhesion molecule)
- PARP4 (poly(ADP-ribose) polymerase family member 4)
- CHST11 (carbohydrate sulfotransferase 11)
- NPSR1 (neuropeptide S receptor 1)
- JUN (Jun proto-oncogene, AP-1 transcription factor subunit)
- DDX60L (DExD/H-box 60 like)
- AHNAK (AHNAK nucleoprotein)
- N4BP2L2 (NEDD4 binding protein 2 like 2)
- TSHZ2 (teashirt zinc finger homeobox 2)
- RPL23 (ribosomal protein L23)
- UBR2 (ubiquitin protein ligase E3 component n-recognin 2)
- HLA-E (major histocompatibility complex, class I, E)
- HLA-C (major histocompatibility complex, class I, C)
- RSAD2 (radical S-adenosyl methionine domain containing 2)
- RRBP1 (ribosome binding protein 1)
- RUNX1 (RUNX family transcription factor 1)
- EIF2AK2 (eukaryotic translation initiation factor 2 alpha kinase 2)
- IFI27 (interferon alpha inducible protein 27)
- PATJ (PATJ crumbs cell polarity complex component)
- P4HB (prolyl 4-hydroxylase subunit beta)
- DDX60 (DExD/H-box helicase 60)
- SSH2 (slingshot protein phosphatase 2)
- IFIT2 (interferon induced protein with tetratricopeptide repeats 2)
- ACTG1 (actin gamma 1)
- MUC20 (mucin 20, cell surface associated)
- SCD (stearoyl-CoA desaturase)
- AHI1 (Abelson helper integration site 1)
- NCKAP5 (NCK associated protein 5)
- RPL34 (ribosomal protein L34)
- TRIO (trio Rho guanine nucleotide exchange factor)
- ZBTB20 (zinc finger and BTB domain containing 20)
- ELF3 (E74 like ETS transcription factor 3)
- PABPC1 (poly(A) binding protein cytoplasmic 1)
- BICRAL (BICRA like chromatin remodeling complex associated protein)
- PMP22 (peripheral myelin protein 22)
- NT5C3A (5'-nucleotidase, cytosolic IIIA)
- SNTB1 (syntrophin beta 1)
- LCN2 (lipocalin 2)
- MSI2 (musashi RNA binding protein 2)
- NF1 (neurofibromin 1)
- ABLIM1 (actin binding LIM protein 1)
- TMSB10 (thymosin beta 10)
- RPL35A (ribosomal protein L35a)
- PLSCR1 (phospholipid scramblase 1)
- PAN3 (poly(A) specific ribonuclease subunit PAN3)
- PHF3 (PHD finger protein 3)
- ATP11A (ATPase phospholipid transporting 11A)
- TRERF1 (transcriptional regulating factor 1)
- PTK2 (protein tyrosine kinase 2)
- ANKHD1 (ankyrin repeat and KH domain containing 1)
- RHOBTB3 (Rho related BTB domain containing 3)
- PRRC2C (proline rich coiled-coil 2C)
- ACTN4 (actinin alpha 4)
- ARFGEF2 (ARF guanine nucleotide exchange factor 2)
- H1-0 (H1.0 linker histone)
- AGAP1 (ArfGAP with GTPase domain, ankyrin repeat and PH domain 1)
- POLR2A (RNA polymerase II subunit A)
- EPHB2 (EPH receptor B2)
- RPL7L1 (ribosomal protein L7 like 1)
- FTL (ferritin light chain)
- CALR (calreticulin)
- SQSTM1 (sequestosome 1)
- NCOA7 (nuclear receptor coactivator 7)
- AP3B1 (adaptor related protein complex 3 subunit beta 1)
- TM4SF1 (transmembrane 4 L six family member 1)
- WSB1 (WD repeat and SOCS box containing 1)
- PDIA4 (protein disulfide isomerase family A member 4)
- PDIA3 (protein disulfide isomerase family A member 3)
